Organism: Homo sapiens
Source: Enrichr library Old CMAP
Set type: genes differentially expressed after treatment with a drug or compound
Resource: http://www.broadinstitute.org/cmap/

Up-regulated or higher (100):
MST1, ARHGAP44, RYR1, PLAGL1, C5AR1, EFEMP2, KLRB1, BLTP3B, SLC7A1, IGHG1, ARNT, MFGE8, SLC30A3, CEP41, HFE, TMPRSS15, EPHB2, KDM4B, FGL2, MCOLN3, HSF2BP, LRP2, AKAP7, FGL1, STC1,
KRT17, WNT16, ZNF589, DBF4B, BSDC1, CHRNB1, CAV2, FLT3, PCDHA6, CBFA2T2, KCNAB1, HBEGF, CCL22, NSD3, PRKACG, CYTH4, AKR1C1, IRS2, CLCN6, DIO2, ADCY1, AQP3, HMGCS1, ZSWIM1, CAMSAP1,
C14orf132, MUC5AC, SOX10, S100A1, EDNRB, CYP2C8, SAP30L-AS1, LILRB3, CAPN9, GLRA1, STOML1, RAB33A, MRC2, OPCML, UBA6, MT1G, ATPAF2, PLTP, SLC6A3, MYOZ3, SKI, WDTC1, GLS, HROB, ENOX2,
HMOX1, GABRB2, TREM2, CCL13, RGS14, SNCA, SPOCK2, PRAMEF11, ZC3H13, JAKMIP2, SPRY4, NR6A1, CD83, SWAP70, ITPR1, MAFF, PRLH, POM121L9P, MTOR, DNALI1, SULT4A1, APOE, CPLANE2, GRM8, UGT2B15

Down-regulated or lower (100):
- ACTL8 (actin like 8)
- ALOX12P2 (arachidonate 12-lipoxygenase pseudogene 2)
- ATP7B (ATPase copper transporting beta)
- AUP1 (AUP1 lipid droplet regulating VLDL assembly factor)
- B3GNT4 (UDP-GlcNAc:betaGal beta-1,3-N-acetylglucosaminyltransferase 4)
- BBS7 (Bardet-Biedl syndrome 7)
- BCAS1 (brain enriched myelin associated protein 1)
- BCL11B (BCL11 transcription factor B)
- BCL7C (BAF chromatin remodeling complex subunit BCL7C)
- BCORL1 (BCL6 corepressor like 1)
- CACNA1H (calcium voltage-gated channel subunit alpha1 H)
- CDK18 (cyclin dependent kinase 18)
- CDK3 (cyclin dependent kinase 3)
- CEP72 (centrosomal protein 72)
- CHAC1 (ChaC glutathione specific gamma-glutamylcyclotransferase 1)
- CHST8 (carbohydrate sulfotransferase 8)
- CIDEB (cell death inducing DFFA like effector b)
- CLGN (calmegin)
- CPSF4 (cleavage and polyadenylation specific factor 4)
- CTRL (chymotrypsin like)
- DDX54 (DEAD-box helicase 54)
- EDC4 (enhancer of mRNA decapping 4)
- EOGT (EGF domain specific O-linked N-acetylglucosamine transferase)
- EPHA2 (EPH receptor A2)
- ERMAP (erythroblast membrane associated protein (Scianna blood group))
- FBXL15 (F-box and leucine rich repeat protein 15)
- FGGY (FGGY carbohydrate kinase domain containing)
- FKBPL (FKBP prolyl isomerase like)
- FPGS (folylpolyglutamate synthase)
- GINS4 (GINS complex subunit 4)
- GIT1 (GIT ArfGAP 1)
- GMPR (guanosine monophosphate reductase)
- GNA12 (G protein subunit alpha 12)
- GNA14 (G protein subunit alpha 14)
- H2AC14 (H2A clustered histone 14)
- HDAC11 (histone deacetylase 11)
- HOXC10 (homeobox C10)
- IFT140 (intraflagellar transport 140)
- IFT81 (intraflagellar transport 81)
- IGFBP6 (insulin like growth factor binding protein 6)
- INCENP (inner centromere protein)
- IPPK (inositol-pentakisphosphate 2-kinase)
- IRAK4 (interleukin 1 receptor associated kinase 4)
- KCNMB4 (potassium calcium-activated channel subfamily M regulatory beta subunit 4)
- KCTD7 (potassium channel tetramerization domain containing 7)
- KDM5C (lysine demethylase 5C)
- KIF13B (kinesin family member 13B)
- KIF18A (kinesin family member 18A)
- L2HGDH (L-2-hydroxyglutarate dehydrogenase)
- LARP6 (La ribonucleoprotein 6, translational regulator)
- LGALS4 (galectin 4)
- LHX6 (LIM homeobox 6)
- LRFN3 (leucine rich repeat and fibronectin type III domain containing 3)
- LZTR1 (leucine zipper like post translational regulator 1)
- MACF1 (microtubule actin crosslinking factor 1)
- MBTD1 (mbt domain containing 1)
- MOK (MOK protein kinase)
- MON1B (MON1 vesicular trafficking associated B)
- MYL12A (myosin light chain 12A)
- NPFFR1 (neuropeptide FF receptor 1)
- NPIPB3 (nuclear pore complex interacting protein family member B3)
- NRTN (neurturin)
- OTUB2 (OTU deubiquitinase, ubiquitin aldehyde binding 2)
- PACS1 (phosphofurin acidic cluster sorting protein 1)
- PACSIN3 (protein kinase C and casein kinase substrate in neurons 3)
- PGBD5 (piggyBac transposable element derived 5)
- PIM2 (Pim-2 proto-oncogene, serine/threonine kinase)
- PITX2 (paired like homeodomain 2)
- PLXNA3 (plexin A3)
- PMCHL1 (pro-melanin concentrating hormone like 1 (pseudogene))
- POLH (DNA polymerase eta)
- POMT2 (protein O-mannosyltransferase 2)
- POTEKP (POTE ankyrin domain family member K, pseudogene)
- PP14571
- PRMT7 (protein arginine methyltransferase 7)
- PSME3IP1 (proteasome activator subunit 3 interacting protein 1)
- RIN2 (Ras and Rab interactor 2)
- RPL23AP32 (ribosomal protein L23a pseudogene 32)
- RPS14P3 (ribosomal protein S14 pseudogene 3)
- SCRIB (scribble planar cell polarity protein)
- SIRT6 (sirtuin 6)
- SIX1 (SIX homeobox 1)
- SLC12A7 (solute carrier family 12 member 7)
- SLC4A2 (solute carrier family 4 member 2)
- STK11 (serine/threonine kinase 11)
- STRA6 (signaling receptor and transporter of retinol STRA6)
- TEP1 (telomerase associated protein 1)
- TICAM1 (TIR domain containing adaptor molecule 1)
- TRAPPC14 (trafficking protein particle complex subunit 14)
- TRPV6 (transient receptor potential cation channel subfamily V member 6)
- TWF2 (twinfilin actin binding protein 2)
- UBE2L6 (ubiquitin conjugating enzyme E2 L6)
- VPS33A (VPS33A core subunit of CORVET and HOPS complexes)
- WDR91 (WD repeat domain 91)
- ZNF324 (zinc finger protein 324)
- ZNF652 (zinc finger protein 652)
- ZNF668 (zinc finger protein 668)
- ZNF721 (zinc finger protein 721)
- ZNF787 (zinc finger protein 787)
- ZSCAN2 (zinc finger and SCAN domain containing 2)

Gene list: amphotericin B-3303
